# CPC014 A549 24H-hy-10180-10.0

Organism: Homo sapiens
Source: Enrichr library LINCS L1000 Chem Pert
Set type: genes differentially expressed after treatment with a drug or compound
Resource: https://clue.io/

Up-regulated or higher (48):
ADAM10, ADK, ANAPC5, ANGEL2, APOE, APRT, ARHGAP33, ARID4B, ATP6V0E1, ATRAID, BAZ2A, CASP6, CD40, CORO1A, CTTN, CYP1A2, CYP2J2, DEFB1, DGCR6L, DICER1, DNM1L, DPY19L4, DR1, EIF3G, ENTREP3,
FOXI1, GNL3L, GRIK1, HNRNPA3, ID4, IFT74, ITGB2, JMJD7, KIAA0509, MAP2K2, MEIS3P1, MOCS2, MT1G, MTMR7, NBR1, NCR3, NR1H2, PBX1, PMEPA1, PPFIBP2, TATDN2, UBR7, ZNF586

Down-regulated or lower (47):
- ADAMTS7 (ADAM metallopeptidase with thrombospondin type 1 motif 7)
- ALDH3A1 (aldehyde dehydrogenase 3 family member A1)
- ANXA5 (annexin A5)
- AP1M2 (adaptor related protein complex 1 subunit mu 2)
- APMAP (adipocyte plasma membrane associated protein)
- AQP1 (aquaporin 1 (Colton blood group))
- ASS1 (argininosuccinate synthase 1)
- ATP2B2 (ATPase plasma membrane Ca2+ transporting 2)
- ATP5F1D (ATP synthase F1 subunit delta)
- ATP5MJ (ATP synthase membrane subunit j)
- ATP6V1D (ATPase H+ transporting V1 subunit D)
- AURKA (aurora kinase A)
- C6orf62 (chromosome 6 open reading frame 62)
- CACNA1I (calcium voltage-gated channel subunit alpha1 I)
- CCNC (cyclin C)
- CD7 (CD7 molecule)
- CDC14B (cell division cycle 14B)
- CEP135 (centrosomal protein 135)
- CHML (CHM like Rab escort protein)
- CIAO3 (cytosolic iron-sulfur assembly component 3)
- DAXX (death domain associated protein)
- DDX27 (DEAD-box helicase 27)
- DNASE1L1 (deoxyribonuclease 1 like 1)
- DPY19L2P2 (DPY19L2 pseudogene 2)
- DRD1 (dopamine receptor D1)
- DUSP3 (dual specificity phosphatase 3)
- EED (embryonic ectoderm development)
- ENPP1 (ectonucleotide pyrophosphatase/phosphodiesterase 1)
- EPHB2 (EPH receptor B2)
- FGFR2 (fibroblast growth factor receptor 2)
- GIP (gastric inhibitory polypeptide)
- GUCY1A2 (guanylate cyclase 1 soluble subunit alpha 2)
- HFE (homeostatic iron regulator)
- HLA-DRA (major histocompatibility complex, class II, DR alpha)
- KCNJ5 (potassium inwardly rectifying channel subfamily J member 5)
- LSR (lipolysis stimulated lipoprotein receptor)
- MYL9 (myosin light chain 9)
- NALF2 (NALCN channel auxiliary factor 2)
- NOP14-AS1 (NOP14 antisense RNA 1)
- OPLAH (5-oxoprolinase, ATP-hydrolysing)
- PPIC (peptidylprolyl isomerase C)
- PPID (peptidylprolyl isomerase D)
- RAB27A (RAB27A, member RAS oncogene family)
- RETREG2 (reticulophagy regulator family member 2)
- STAT5B (signal transducer and activator of transcription 5B)
- TMEM230 (transmembrane protein 230)
- TOR1A (torsin family 1 member A)
